Gene list: BRD-K21064560_-666_HEPG2_6.0_h_10.0_um
Species: Homo sapiens
Database: Harmonizome dataset LINCS L1000 CMAP Signatures of Differentially Expressed Genes for Small Molecules
Set type: small molecule perturbation
Association: gene-small molecule associations by differential expression of gene following small molecule perturbation
Measurement: gene expression by L1000 assay

Increased expression (45):
- CYTIP (cytohesin 1 interacting protein)
- 1060P11.3
- LGALS8 (galectin 8)
- TCF4 (transcription factor 4)
- IRAG2 (inositol 1,4,5-triphosphate receptor associated 2)
- PDE10A (phosphodiesterase 10A)
- CHST2 (carbohydrate sulfotransferase 2)
- CLEC2B (C-type lectin domain family 2 member B)
- REEP5 (receptor accessory protein 5)
- GPER1 (G protein-coupled estrogen receptor 1)
- STC2 (stanniocalcin 2)
- HERPUD1 (homocysteine inducible ER protein with ubiquitin like domain 1)
- ZNF331 (zinc finger protein 331)
- SLC1A3 (solute carrier family 1 member 3)
- EVI2A (ecotropic viral integration site 2A)
- DDIT4 (DNA damage inducible transcript 4)
- BNIP3 (BCL2 interacting protein 3)
- ITM2A (integral membrane protein 2A)
- DEPTOR (DEP domain containing MTOR interacting protein)
- SUSD4 (sushi domain containing 4)
- F13A1 (coagulation factor XIII A chain)
- S100A8 (S100 calcium binding protein A8)
- S100A9 (S100 calcium binding protein A9)
- KCNJ2 (potassium inwardly rectifying channel subfamily J member 2)
- CHI3L1 (chitinase 3 like 1)
- COXFA4L2 (cytochrome c oxidase hypoxia associated subunit FA4L2)
- CA12 (carbonic anhydrase 12)
- RGS2 (regulator of G protein signaling 2)
- LIMCH1 (LIM and calponin homology domains 1)
- EML3 (EMAP like 3)
- TMT1A (thiol methyltransferase 1A)
- WDR7 (WD repeat domain 7)
- TPD52L1 (TPD52 like 1)
- NPTX2 (neuronal pentraxin 2)
- PRUNE1 (prune exopolyphosphatase 1)
- SAMSN1 (SAM domain, SH3 domain and nuclear localization signals 1)
- BNIP3L (BCL2 interacting protein 3 like)
- FTH1 (ferritin heavy chain 1)
- KDM3A (lysine demethylase 3A)
- MUC16 (mucin 16, cell surface associated)
- P4HTM (prolyl 4-hydroxylase, transmembrane)
- SLC2A3 (solute carrier family 2 member 3)
- SCGB2A1 (secretoglobin family 2A member 1)
- NDRG1 (N-myc downstream regulated 1)
- MBNL2 (muscleblind like splicing regulator 2)

Decreased expression (34):
IER3 CD59 TCIM TOR1A UBE2E3 PDLIM1 GPX1 CCN1 JAG1 PHLDA1 UBE2S MMP7 DUSP6 FABP4 CDCA4 FOSL1 PRMT1 TUBB2A TUBB2B NFIB EGR1 CXCL14 ACTN1 FABP5 MT1E
MICAL2 POGLUT2 THBS1 FGF13 GSN SDC4 IFI27 EIF5A LGR5
